SA-1456305
Homo sapiens, Enrichr library LINCS L1000 Chem Pert Consensus Sigs

Set type: genes differentially expressed after treatment with a drug or compound
Resource: https://maayanlab.cloud/sigcom-lincs/#/Download

Up-regulated or higher (244):
UGCG, KLK10, TOP2A, ELANE, CX3CL1, EIF4A1, RUFY3, CXCL11, ZFAND5, TFPI2, AHNAK2, TMEM45A, TACSTD2, F2RL1, DSG1, NSA2, SGMS1, CTSV, CA2, PLCXD1, PACSIN2, MINPP1, ESR1, PLAU, ARMCX2,
RORA, NEDD4, RYBP, PDLIM4, SERPINB4, SRP54, NTS, DNAJA1, RNF5, RGS4, SULF1, NAV2, AZU1, LAMP5, GCH1, LYPD3, RNASE2, CLEC11A, STXBP2, BNC2, GJA1, CXCL9, NPR3, NDEL1, SERPINB2,
CALD1, SNX7, UBE2C, FGD6, MMP12, TM4SF1, PLEK, PLK2, TNFAIP2, OPN3, COL10A1, SRGN, ESM1, ATP5F1D, NCK1, SCML1, CDCA4, G0S2, FMO5, EFNA1, MAST4, DPP4, UNC13B, MAPK6, NRP1,
LY6G6C, NREP, TNFAIP6, RNASE3, NNMT, INHBA, HNRNPC, DEFB1, KLK6, SPTSSA, MARCKSL1, CALML5, ICAM2, CHD9, SPIN1, JUP, BASP1, GATM, CDKN2A, SCGB2A2, ZNF217, RNF167, TYMP, HNRNPH2, KRT1,
CLNS1A, PON3, NSMF, ZNF586, KLK8, CD200, SLC75A1, CST6, KRT16, C5, FGL1, KDM6A, CDSN, MYO1E, GAS1, TOX3, PTGES, CLC, APEX1, MEX3D, COL5A2, CTH, ERG, FADS2, TAGLN,
LST1, NPY, CXCL10, FLG, ICAM1, ATP5MC2, PXDN, BID, HOPX, MMD, KRT14, WASL, GREM1, KDM6B, GULP1, S100A12, N4BP1, REC8, DAPK1, KLK7, PPP6C, MS4A3, ALDH3B2, SST, BCL2A1,
SLC25A6, FRMD4B, IDE, GGCT, PRG2, ADGRL2, SLC6A14, VCAM1, NINJ2, KLK5, MMP11, BIRC3, ANXA3, MMP9, CSF2RB, MYH10, FBP1, KCNK5, LSM5, WDFY3, LGR4, SLC43A3, OXA1L, CCL20, SHOC2,
PTP4A1, NAT1, KRT2, FAM120A, NFKB2, RND1, PRTN3, RFTN1, PSORS1C2, PGLS, MELK, RTL8C, CD93, ARG1, USP1, RIPK2, IMPDH2, BAZ1A, SGPP1, NOX4, DSC1, HAL, HOXC6, EEF1D, VPS37C,
TMSB15A, BST2, DCUN1D4, LEPROT, FST, CTNND1, PLXNC1, LCE2B, KLK11, RHOG, RAPGEF2, TRPM4, IMPA2, PPP1R13B, IL36G, IL36RN, PTBP1, ADGRG6, GALNT6, EGR3, ACTB, ARMCX1, DEFB4A, RPL36, GRB14,
ALCAM, NUDT9, PTPRE, CITED2, SCEL, TPM4, FLRT3, NSG1, TNFSF4, PSMB5, PYCARD, SCO2, CSRP1, GUCY1A1, SELE, CHAC1, DCHS1, KRT23, TM7SF2

Down-regulated or lower (243):
A2M, ABCC3, ABHD11, ABHD2, ACKR1, ADH1B, ADIPOQ, ADORA2B, AKAP12, AKR1B1, AKR1B10, AKR1C1, AKR1C2, AKR1C3, ALDH1A1, ALDH3A1, ALDH5A1, ANGPT1, ANK2, ANXA1, AOC3, APBA2, APLP2, APOD, AQP1,
ARG2, ARHGEF3, ASPH, ASXL2, ATP1A2, ATP2A1, ATP6V0E2, BLNK, BMP7, BUD23, BUD31, C3, CAPRIN2, CASP2, CD163, CD320, CD44, CD52, CDC25B, CEACAM5, CES1, CFD, CH25H, CHN2, CHRDL1,
CLU, COL9A3, COLGALT2, CPA3, CRYAB, CSTA, CTSC, CTSE, CYP1B1, CYP4B1, CYTL1, DES, DKK3, DNM3, EDN3, ELN, EMP1, EPB41L3, EPCAM, EPHA3, EPS8, F13A1, FABP4, FABP7, FAM107A,
FCGBP, FEZ1, FGF9, FGFR1, FHL1, FOXF2, FUCA1, FUT9, FXYD1, GABRP, GALNT12, GFAP, GLIPR1, GLUL, GNAS, GNAZ, GPATCH8, GPM6A, GPRC5B, GPX2, GPX3, GRIA2, GSN, HBB, HDDC2,
HEY1, HMGCS2, HSPB6, ID1, IFT57, IGFBP5, IGFBP6, IL13RA2, IL17RB, IL7R, IRS2, ITGAE, ITIH5, ITM2C, JAG1, KCNJ16, KLRB1, KRT13, KRT15, KRT19, KRT20, KRT6A, LCK, LEF1, LGALS4,
LGMN, LMO3, LRP4, LYVE1, MAF, MAGEA12, MAGEA3, MAGEA6, MAGI2, MAN1C1, MAOA, MAP3K5, MFAP4, MGP, MLF1, MSMB, MT1X, MT3, MTCL1, MUC2, MYBPC1, NACC2, NEBL, NFASC, NPL,
NQO1, NTRK2, NUAK1, OLFM4, OPHN1, P2RX5, PARP2, PCCA, PCDH9, PCOLCE2, PCP4, PDIA4, PGAP3, PHLDA1, PIK3R1, PIP, PLA2G2A, PLCB4, PLEK2, PLEKHB1, PLPP3, PNMA8A, POU2AF1, PRKAR2B, PROM1,
PRUNE2, PTCH1, PTN, PTPRN2, PVALB, PXN, PYGM, RCBTB2, RUBCNL, S100A10, S100A2, S100A8, SAP18, SAT1, SCD5, SCGB1A1, SCRG1, SELENOP, SEMA3C, SEMA5A, SERPINA3, SERPINE2, SFRP1, SH3BGR, SLC26A2,
SLC2A1, SLN, SMAGP, SNX1, SOD1, SORBS1, SORL1, SPARC, SPARCL1, SPINK4, SPRY2, SPTBN1, SRPX, SSX1, STAB1, STK39, SYNM, SYT1, TCTN2, TF, TGFA, TGFBI, TGFBR3, TGM2, TIMP1,
TIMP4, TLR4, TMT1A, TNNC1, TNXB, TPD52, TPSAB1, TPSB2, TRIM9, TSC22D1, TSPAN1, TSPAN7, TXNIP, VOPP1, VSIG4, WSB2, XYLT1, ZIC1
